Organism: Homo sapiens
Source: Harmonizome dataset Tahoe Therapeutics Tahoe 100M Perturbation Atlas
Set type: drug perturbation
Association: gene-drug perturbation associations by differential expression of gene following drug perturbation
Measurement: gene expression by RNA-seq

Increased expression (100):
EGFR, GRAMD1B, CES1, SLTM, ELL2, SEMA3C, SPAG9, ERRFI1, ITGA2, PITPNC1, CEMIP, DOCK5, HIVEP2, AGO2, FAM13A, SAMD4A, RUNX1, TOP1, NAMPT, PDE4D, DSCAM, TNFAIP8, USP34, NR3C1, PHLDA1,
FNDC3A, EXT1, PM20D1, MCTP1, JMJD1C, HOMER1, BMP6, NFKB1, MCL1, BCAR3, TBC1D22A, LRBA, FZR1, NFAT5, RAD51B, DTNA, SIPA1L1, FRY, NEDD4L, TANC2, KMT2E, IMMP2L, EXOC6B, LRP12, SLC35F5,
VPS13B, STC1, MED13L, ANXA5, RALGAPA1, LRCH3, AFF1, CD55, ATP13A3, HELZ, DAPP1, BNIP3L, EPAS1, RALGAPA2, FNIP1, RAPGEF2, GPATCH2L, SEC31A, IRS2, INTS6, LYST, ATOSA, SIK3, SOD2, ARB2A,
EP300, ZNF638, MAST4, NGLY1, YAP1, EYA2, HBP1, ROBO1, CYLD, OFD1, PCCA, ABTB2, ATP11A, CAPZA2, ARIH1, KIAA1217, FHIP1A, CAMTA1, ARID2, VMP1, SMYD3, MYO1E, NR4A2, ZSWIM6, CPEB2

Decreased expression (100):
TMSB10, ASPH, ERO1A, CAV1, ACTG1, PTPRM, GAPDH, KRT18, KRT7, LDHA, AHNAK, PKM, TPT1, CST3, CEACAM6, S100A10, FTL, SEC61G, PTMA, LAMC2, KRT8, MYL12A, HSP90B1, EGR1, HSPA5,
IFI6, IGFBP5, AKR1C1, B2M, PGK1, H1-0, ZMYND8, THSD4, LOC112694756, RPL35A, S100A6, TPM4, KRT19, CEACAM5, SLC7A11, PHLDB2, GNPDA1, POTEF, PATJ, IGFBP3, S100A11, GNAS, ENO1, SCD, RPS24,
WDR1, SDC1, SEMA4B, MYL12B, RPL37A, AKAP12, YWHAB, CALM1, HLA-B, SLC16A3, STC2, SDC4, CTSL, S100A9, CCND1, FLNB, ABCC3, TNS3, PLEC, GM2A, OSMR, NR4A1, RPL34, RPL11, SLC38A1,
DDX5, GNB1, LAMB3, VCL, PDIA3, RHOV, LOC102724023, MYO1D, HNRNPH1, NHS, RPS19, MT1X, IFI27, ATF4, IER3, MAGEA4, RPS27A, UQCRB, CAP1, RPS25, RAB27B, ARPC1B, RPS14, RPS21, UGDH

Set: Thymol_NCI-H1573
Thymol perturbation in NCI-H1573 cell line (Tahoe Therapeutics)
